Organism: Homo sapiens
Source: Harmonizome dataset LINCS L1000 CMAP Signatures of Differentially Expressed Genes for Small Molecules
Set type: small molecule perturbation
Association: gene-small molecule associations by differential expression of gene following small molecule perturbation
Measurement: gene expression by L1000 assay

Increased expression (236):
1060P11.3, A2M, ABCG1, ACBD3, ADA2, AIF1, AKAP17A, ALOX5, ALOX5AP, AMPD3, ANKRD10, ARHGEF2, ARL4C, ARMCX1, ASNS, ASS1, ATF3, ATP11B, BHLHE41, C5AR1, CARS1, CBS, CCL20, CCNB1IP1, CCPG1,
CD163, CD52, CD55, CD93, CDK5RAP3, CDKN1A, CEBPB, CFDP1, CHI3L1, CHST1, CLDN3, CLEC5A, CLEC7A, COL9A2, COPA, COXFA4L2, CTSD, CTSK, CXCL1, CXCL2, CXCL3, CXCL8, CYBB, DDIT3, DDIT4,
DENND1B, DLK1, DNAJB2, DNAJB9, DNMT3A, DUSP4, DUSP5, DUSP6, DYRK3, EDNRA, EGFL6, EGR1, EIF2AK3, EPAS1, ETV5, EVI2A, FADS1, FCGBP, FMOD, FOS, FOXO4, FRZB, FTH1, FXR1, FXYD6,
G0S2, GAB2, GAS6, GDF15, GLRX, GMFG, GNPDA1, GOLGA4, GOLGB1, GORASP2, GTPBP2, HBEGF, HDLBP, HEBP1, HERPUD1, HES1, HGF, HLA-E, HMBOX1, HMGA1, HMOX1, HOPX, HSPA1A, HSPA6, HSPA9,
HSPBAP1, HSPH1, IDO1, IER3, IER5, IFITM1, IFNGR1, IFRD1, IGKV4-1, INSIG1, INSR, IRS2, ISCU, ITGAM, ITM2A, JAG1, KCNJ2, KCTD12, KDELR2, KDELR3, KIF1A, KLF4, KLF5, KLHDC2, KLHL24,
KYNU, LETMD1, LHFPL2, LPAR6, LY96, MAFB, MAGED1, MEG3, MKKS, MLPH, MME, MMP13, MMP19, MMP9, MT1M, MUC2, MUC4, MUC5B, N4BP2L1, N4BP2L2, NAMPT, NARS1, NCF2, NEAT1, NOP53,
NPC1, NPIPB3, NR4A2, NT5E, NUPR1, PAPSS2, PCK2, PDE4C, PDE4DIP, PEG3, PHF1, PHGDH, PIP, PPP1R15A, PRRC2C, PRUNE2, PTPRE, PTPRO, QPCT, RAB13, RABAC1, RAP1GAP2, RBCK1, RBM47, RBM8A,
RCBTB2, RELB, RETREG1, RGCC, RNASE1, RNMT, S100P, SARS1, SAT1, SEC24D, SELENOP, SERP1, SHMT2, SLC16A6, SLC17A5, SLC1A5, SLC25A16, SLC35G2, SLC38A1, SLC38A2, SLC3A2, SLC7A11, SLC7A7, SLCO4A1, SMIM7,
SNAI2, SOD2, SOX9, SPON1, SPP1, SPRY1, SPRY2, SPRY4, STAB1, STC1, STX3, SYNE3, TBX2, TDO2, TERF2IP, TFE3, THBD, TM6SF1, TNFAIP6, TRDV3, TRIB3, TSC22D3, TXNRD1, UFM1, VAMP1,
VEGFA, WARS1, WDR19, WDR45, WIPI1, WT1, XIST, XPOT, ZFP36, ZNF160, ZNF423

Decreased expression (287):
ACSF2, ACTA2, ACTB, ACTG2, ADA, ADAM12, ADAM19, ADD3, AK4, AKAP12, ALB, ALCAM, ALDH1A3, ALDOC, AMD1, ANP32E, APOA2, APOBEC3B, ARL6IP1, ARL6IP5, ARPC1A, ARPP19, ATP5F1C, ATP6V0E2, AURKA,
BAG2, BDNF, BEX1, BNIP3, BZW2, CADM1, CALD1, CAP2, CAV1, CAV2, CBR3, CCL19, CCL2, CCNA2, CCNF, CD24, CD58, CD59, CDC123, CDC42, CDCA3, CDH2, CDKN2A, CEMIP2, CENPA,
CENPN, CEP55, CFI, CHMP6, CLIC3, CNN1, CNN3, COL1A1, COL5A1, CRIP1, CSRP2, CTNNAL1, CTSC, CTSZ, CXCL12, CXCL14, CYB5A, CYTH1, DCK, DCXR, DEFB1, DERA, DKK1, DLC1, DLGAP5,
DLX2, DMD, ECI2, EED, EFEMP1, EGF, EHBP1, ELK3, EMP2, ENPP2, EPHA3, EPHB2, ERAP2, ERBB2, ERLIN2, F2R, F2RL1, FABP7, FAM171A1, FEN1, FHL1, FLNA, FNBP1L, FNDC3B, FSD1,
FTO, FZD7, G3BP1, GADD45B, GADD45G, GALNT1, GALNT2, GATA6, GBP1, GGH, GINS2, GLIPR1, GPRC5A, GRSF1, GSTA4, GSTM3, GTF2A2, GTF2H5, GYS1, H2AX, H2BC9, HACD2, HADH, HAT1, HIGD1A,
HLA-DQA1, HMGN3, HNRNPA0, HOMER2, HOXA10, HOXA5, HOXC6, HPRT1, HSPB1, HSPB8, ID2, IFIT1, IGF1R, IGFBP3, IGFBP5, IGL, IL6ST, ISG15, ITGB1BP1, JPT1, KANK1, KIF20A, KLC1, KPNA2, KRT7,
LAMC1, LAPTM4B, LBR, LGALS3BP, LIPA, LMCD1, LMNB1, LOX, LOXL1, MARCKS, MARCKSL1, MGP, MLLT11, MOK, MRPS7, MTCL1, MYBL1, MYBL2, MYCBP, MYH10, MYL9, MYLK, NEDD9, NME1, NME4,
NNMT, NOTCH2, NPR3, NREP, NRG1, NRIP1, NUSAP1, NXN, OAT, OXTR, PACSIN3, PAICS, PALLD, PBK, PBX3, PDGFC, PEX3, PFKP, PFN2, PGAM1, PGK1, PICALM, PIK3R1, PLAC8, PLAGL1,
PLK1, PLOD2, PLS3, POLE2, PON2, POP5, PPP1CA, PPP1R12A, PRC1, PRPS1, PRSS23, PSMB3, PSPH, QDPR, QKI, RBP1, RBPMS, RCAN1, RGS4, RHOA, RHOB, RPS26, RRAGA, RRM2, S100A10,
S100A2, SACS, SCARB1, SCP2, SDC2, SELENOT, SELENOW, SEPTIN11, SERPINE1, SERPINE2, SFN, SFPQ, SFRP1, SGCB, SHCBP1, SKAP2, SKIC8, SLC16A3, SLC27A2, SLC5A6, SMS, SNRNP25, SORD, SOX4, SPAG4,
SPOCK1, SPRR1A, SPTLC2, SRSF3, SRSF6, SRSF7, STMN1, SYNGR1, SYNM, TGFBI, TGFBR2, THBS1, TIMP3, TMEM14A, TMEM47, TMPO, TNC, TP53I3, TPM1, TPM2, TRAM2, TSPAN13, TSPAN6, TUBB, TUBB2A,
TUBB3, TUBB4B, TUBB6, UBE2N, UPK1B, VCAN, VDAC3, VGLL3, VLDLR, VRK1, WWTR1, YWHAQ

Gene list: BRD-K74305673_IMD 0354_HA1E_24.0_h_10.0_um
